Set: CDK9 KNOCKDOWN HUMAN GSE21751 SAMPLE 1900
Species: Homo sapiens
Database: KEA3, kinase perturbations GEO library
Content: genes that change after a single kinase is perturbed (GEO study)

Genes (287):
NAV3, COL3A1, PCDHB17P, RDH10, POLR2A, LHX9, KCNA1, ENPP2, ADCYAP1, KDM7A, COL5A2, QTMAN, LINC00470, NR3C2, GABRG2, LDB2, PLA2G4A, RCAN2, SLC16A14, PRKG1, MSX2, FOSL2, ANKRD27, LFNG, FOSB,
LSM2, VKORC1, NXN, MFGE8, CXCL14, MYOF, NME4, EPYC, RIPOR2, TET3, MFAP5, IL1R1, ELF1, RAB30, CFH, GPAT3, QSOX2, PCDH18, TRIB2, ELFN1, KCNMB4, DKK2, PRR16, USP28, EXOC6B,
FOS, GASK1B, NCAM2, ZFP36, PHLDA1, ID2, CSRNP2, DBP, MTMR9, VEGFC, ADAM22, NABP2, ARHGEF26, BMP4, PCDHB2, PLIN3, CPM, TENT5C, WBP1L, SH3PXD2B, RNF19B, AMPH, SOX5, ZNF473, SLN,
SLAMF7, DUSP3, AHR, EHBP1, DOCK4, CCN3, RGS2, ALG6, NCS1, NR1D1, PCDHB3, TPM2, SNORA20, SLC6A16, SLIT2, PLEKHM1, HMOX1, LRRN1, TOX, BDKRB1, SAT1, SGK1, ZC3H7B, A2M, RNF43,
GJA1, BABAM2, PCDHB5, SLC16A2, TBC1D13, TMEM52B, SURF4, ARSI, ELL2, ARHGAP28, GSN, MMP3, DENND2C, UNC5B, MICA, GNL3L, SH3GL2, SNORD14E, PCDHB18P, DSEL, LMO7, COL6A3, PCDHB11, PLAGL2, ADCY10P1,
FRMD8, ZFAND3, CDK9, C20orf96, TSPAN13, PDK2, KDM5B, P4HB, RSPO3, CPSF7, MAGED1, PTN, STYXL1, ATP8A2, CADM4, OLR1, TLCD3A, PPP2R1A, CA11, L3MBTL3, PRAG1, ADGRL3, SFRP1, SETD3, RALGDS,
SEMA3A, MAP3K13, PLEKHG1, PLXDC2, PARM1, PDE6D, PRKCA, GALNT13, IL7R, CDH11, TMEM150A, KITLG, TEAD2, LTN1, ARHGAP12, CBLB, RUNX2, KIF13A, DACT1, PGM2L1, C21orf91, URM1, TNFRSF21, KLHL4, KHDRBS3,
ENPP1, DCBLD2, PSTPIP2, TSHZ2, INS-IGF2, BAMBI, PDE5A, PTGIS, SERTAD3, EPHA5, COMMD1, PPIL3, NRP1, RAB35, CPE, CRISPLD1, TUBA1A, FAP, ZNF286A, FOLH1, SPOCK1, ARAP2, C3AR1, ZBTB35, AHNAK2,
SELENOP, GLUL, GLI3, TP53I3, LINC01963, MAOB, LRP1, SNORD116-6, RTN4, SPAG17, GM2A, PCDHB10, SLC40A1, PCDHB8, RIMS1, SOCS2, TCF7L2, LTBP1, TMC7, ZNF737, RAB27B, PTGS2, FAM95B1, MACROH2A2, HAS2,
ZNF626, ADAMTS5, PRICKLE1, ZMYND11, PRKAG2, PTGFR, PRICKLE2, PTGER2, DTWD2, POLB, SOX4, MMP12, DHRS2, PCDHB12, SERPINE1, DEPTOR, SEMA3D, MAPK3, JUN, RIDA, DOK5, FOLH1B, HAPLN3, MMP2, SRGAP1,
HMCN1, LNX2, MEF2C, LGR4, RORB, OGFRL1, EGFR, DNAJC28, PCDHB13, MIR21, PLA2G7, CDH12, PCDHB16, GAP43, TMTC2, COL1A1, DCBLD1, FBXO32, GPNMB, CILK1, TMEM229B, RAPH1, MFAP2, CPSF4, PHF20,
MAML2, EGR1, NACC2, SLC29A4, FN1, CFI, CAMK2D, OR4N4, KLK6, ZDHHC5, GLE1, SLC8A2
